# Rutaecarpine

Organism: Homo sapiens
Source: Enrichr library LINCS L1000 Chem Pert Consensus Sigs
Set type: genes differentially expressed after treatment with a drug or compound
Resource: https://maayanlab.cloud/sigcom-lincs/#/Download

Up-regulated or higher (249):
CFH, BAALC, WFS1, FAM107A, SPEN, LYPD1, MT1X, PRKCA, ST3GAL5, HLA-DRA, RAD23B, HMOX1, SGK1, SLC1A1, SOCS6, VAT1, G6PD, PRKAR2B, RRP12, BAMBI, IER3, DKC1, TIPARP, TFPI2, CSPG5,
BHLHE41, TIMM8B, C2CD2L, CILP, PRKCD, PDLIM4, FKBP1B, TXNRD1, AKR1B1, U2AF1, METRN, FHL1, MEIS1, ADIRF, CBR3, PTPN13, PFKFB3, PCNA, ALOX5, SERPINE2, TRIM16, DHRS3, SCYL3, KLF9, TSKU,
NOP56, CXCL8, PSD3, ABCG2, F3, NRCAM, SRPRA, APOC2, GPR137B, TKT, BCAS1, LDLRAP1, SRD5A1, MN1, ALDH7A1, ABHD4, PANK2, PCSK5, ALDH1A3, TRAF4, MPPED2, EPHX1, GAP43, SLC2A10, KYNU,
C2CD2, COL1A2, NPAT, MT1E, PSCA, CPT1A, PEA15, EPS8, ADM, NFE2L2, GATM, KCNJ16, ERAP2, NEFH, CYP1B1, REEP1, NAT1, PCP4, CCNA1, YTHDF1, SCG5, HLA-DRB1, ANPEP, LPXN, AKR1C3,
CD74, PSMB4, MLLT11, MT2A, GSDME, KRT19, SLC43A3, NSFL1C, DUSP2, CYCS, LMO2, MATN2, ATP9A, CD40, PRDX1, PAX6, TXN, CNN1, PPIC, NR2F1, RTN2, GALNT12, LGR4, MKKS, TFRC,
JAK1, GREM1, PGD, AKR1C1, RRBP1, PROM1, RFTN1, AURKB, AKR1C2, KCNAB1, CD9, RARRES2, NMI, MT1M, GNAI1, CHI3L1, IGF2BP3, LRRC17, NRIP1, PSMD4, WNT5A, TGIF1, RGS1, RPP38, FAH,
IFI44L, JADE2, MAP4K4, COL14A1, ABCC3, DIXDC1, MAP3K5, EGR3, ARCN1, CYB5A, SNRPB, MPZL2, ATP1A1, NQO1, CYTL1, EYA2, CCDC47, MT1HL1, SMAGP, KRT7, CSK, COL6A1, OXTR, SERINC5, INAVA,
GSR, EGFR, CD99, AHR, SRGN, IGLL1, FOXF2, RRAGD, DDX10, SOD1, SSR3, FKBP10, GFAP, KCNK1, TPBG, FKBP1A, CYP1A1, GPR183, TMEM35A, VWA5A, FDX1, BAX, PBX3, DEFB1, TALDO1,
AKAP12, LY96, FOSL1, CASP2, CDKN1B, ACAA1, GATAD2A, SEMA4C, CFI, SSBP2, PFKP, MT1H, SIX1, ARHGAP32, PGAM1, RAB5IF, IGFBP6, MAL, HNRNPA0, CCL22, GSTP1, ECM1, NR4A2, TMEM230, ATP1A2,
ALDH3A1, ADGRG2, KLF2, SASH1, PLOD2, ME2, ACP2, APH1A, GPM6A, DUSP5, BHMT2, SPOCK1, GALNT7, DACT1, CES1, PBX1, TIAM1, AKR1B10, TNFAIP3, SOBP, UCHL1, SLPI, MAFF, SLC1A3

Down-regulated or lower (246):
ACSL1, ACSM3, ADARB1, ADAT1, ADGRG6, AHSG, ANKRD11, ANXA3, AOAH, APBB2, APLP1, APOM, AREG, ARG2, ARHGAP29, ASCL1, ATP11B, ATP5ME, ATP6V1D, ATP7A, ATP8B4, BCHE, BCL11B, BLVRA, BPHL,
BRD4, C4BPA, CA2, CALD1, CAPN3, CAV1, CCL18, CCL19, CCN1, CCNB1IP1, CCNG2, CCP110, CCR2, CCR5, CD14, CD2, CD320, CD36, CD8A, CEBPD, CEP170, CEP57, CGA, CHGA, COL4A5,
COPS7A, COTL1, CPQ, CRELD2, CSF2RB, CSTA, CXADR, CXCL13, CXCL14, CXCL2, CXCL3, CYP51A1, DACH1, DCLK1, DDAH1, DEGS1, DHCR24, DLK1, DNAJC12, DNAJC15, DPM3, DSC3, DSG1, DSG3, DSP,
EFNB2, ENC1, ENPP2, EPCAM, ESR1, FABP4, FADS1, FBN2, FCER1A, FCN1, FGFR3, FILIP1L, FLRT3, GAB2, GABRP, GADD45B, GAL, GASK1B, GATA2, GATA3, GBP1, GRB10, GRIA2, GTF2H5, GZMA,
GZMB, GZMK, HADH, HLA-DOB, HLA-DQA1, HOPX, HOXC6, HPN, HS1BP3, HSPA2, IL32, INPP4B, IQGAP1, JMJD6, JUP, KCTD12, KDELR3, KIF20A, KIF5B, KLF10, KLK10, KLK5, KRT10, KRT14, KRT15,
KRT16, KRT17, KRT23, KRT5, KRT6A, KRT6B, KYAT3, LAMA3, LAP3, LGALS1, LGALS2, LGR5, LYRM1, LYRM4, MBNL2, MCTP1, MFAP2, MFHAS1, MIA, MICALL1, MINPP1, MMP9, MNDA, MRPL33, MXRA5,
MYBL1, NDUFA7, NDUFB1, NEDD9, NIPSNAP2, NNMT, OGFOD3, OSBPL10, OSBPL11, PAEP, PAK1, PCCB, PCSK1, PCSK6, PDGFC, PHGDH, PI3, PICALM, PKP1, PLD3, PLXNA1, PMP22, PNKP, POMZP3, PPBP,
PPL, PPM1H, PPP2R3C, PPP3CA, PRAME, PRKACB, PRRG1, PRSS23, PTP4A3, PUF60, QPCT, QPRT, RAB32, RALGDS, RASA4, RBM3, RELB, RGL2, RHOBTB1, RMND1, RRS1, RUBCNL, S100A10, S100A12, SCAMP1,
SCO2, SEC14L1, SELENBP1, SELENOP, SEMA3C, SERPINA1, SERPINB5, SERPINB7, SERPINF1, SHTN1, SLC27A2, SLC4A1, SLC6A14, SNCA, SPINK1, SPINT2, SPRR1A, SPRR1B, SQLE, SSX2IP, ST13, ST6GALNAC5, STX3, TARBP1, TBC1D9,
TBC1D9B, TBCB, TCF12, TFF1, TFF3, TGFBR2, TGFBR3, TIMM9, TNNT1, TOX3, TPD52, TREM1, TRIM2, TRPS1, TSPAN4, TYRP1, VIL1, WIF1, ZNF395, ZNF532, ZNF652
